# CPC003 PC3 6H-tyrphostin b44, (+) enantiomer-10.0

Organism: Homo sapiens
Source: Enrichr library LINCS L1000 Chem Pert
Set type: genes differentially expressed after treatment with a drug or compound
Resource: https://clue.io/

Up-regulated or higher (31):
PLXNA1, ZNF839, CRY2, ZNRF4, CCDC81, B3GNT1, RPA2, NAP1L1, PPP1R14B, SPINK2, RFX1, SYNE3, PLP1, TMCC1, SLC22A1, SIKE1, COX7C, SQLE, APEH, PLXDC1, SFRP1, POLR1HASP, DYNC1LI2, IGHM, ID2,
DNMT1, HNRNPDL, TGFBR2, KCNA10, ZP2, PODXL

Down-regulated or lower (18):
CCL18, PGRMC1, HBB, CHD8, FOXG1, DCAF6, GTF2I, KIAA0319L, SCYL3, DYRK1B, DR1, ATP6V1C1, PDE4DIP, TBC1D31, AAGAB, ATP6V0E1, ARHGAP33, PRDM16
